CPC005 A549 6H-sc 19220-10.0
Homo sapiens, Enrichr library LINCS L1000 Chem Pert

Set type: genes differentially expressed after treatment with a drug or compound
Resource: https://clue.io/

Up-regulated or higher (28):
- HSPA13 (heat shock protein family A (Hsp70) member 13)
- ELK4 (ETS transcription factor ELK4)
- BCL6 (BCL6 transcription repressor)
- KCNK7 (potassium two pore domain channel subfamily K member 7)
- EID1 (EP300 interacting inhibitor of differentiation 1)
- CRBN (cereblon)
- SIGLEC8 (sialic acid binding Ig like lectin 8)
- ATP5F1E (ATP synthase F1 subunit epsilon)
- PTMA (prothymosin alpha)
- AP2S1 (adaptor related protein complex 2 subunit sigma 1)
- ZNF365 (zinc finger protein 365)
- EPB41L2 (erythrocyte membrane protein band 4.1 like 2)
- ECHDC1 (ethylmalonyl-CoA decarboxylase 1)
- F7 (coagulation factor VII)
- SLC22A1 (solute carrier family 22 member 1)
- PTPRA (protein tyrosine phosphatase receptor type A)
- DSP (desmoplakin)
- CUL9 (cullin 9)
- ADRA1A (adrenoceptor alpha 1A)
- HNRNPH2 (heterogeneous nuclear ribonucleoprotein H2)
- SPICE1 (spindle and centriole associated protein 1)
- LDB3 (LIM domain binding 3)
- CEP76 (centrosomal protein 76)
- ABCA1 (ATP binding cassette subfamily A member 1)
- ALDH6A1 (aldehyde dehydrogenase 6 family member A1)
- IFNA2 (interferon alpha 2)
- KPNB1 (karyopherin subunit beta 1)
- GDI2 (GDP dissociation inhibitor 2)

Down-regulated or lower (59):
AFF1, CFLAR, EDEM3, ZNF821, RNMT, ZSCAN2, ARHGEF18, ID4, ZSCAN18, DSCR4, TANC2, RFC5, CHAC1, OR10J1, PTGDR, NRIP3, ATP2A3, PSMC6, KDM3A, FGA, RALGDS, ZNF783, HSPH1, TOR1A, PTK2B,
ZNF83, DNAJC6, DR1, BMP15, C10orf95, ZNF79, ZNF132, RAE1, GJB3, HUNK, ALOX5AP, MELK, DICER1, CDC14A, ST8SIA3, ZNHIT2, CAPN9, ALDH3A2, ZNHIT6, AAGAB, IL17RC, ZNHIT3, CD44, BCL7A, COL8A1,
DHRS2, HUS1, CXCL5, ENPP1, TALDO1, KIAA0509, COL4A3, CLIP1, CD7
